Gene set: CRCGN009_HEPG2_24H:D15
Species: Homo sapiens
Database: Harmonizome dataset Carcinogenome Chemical Perturbation Carcinogenicity Signatures
Description: acrolein 10.2 um perturbation at 24 h in HEPG2 (Carcinogenome)
Set type: small molecule perturbation
Association: gene-small molecule perturbation associations by differential expression of gene following small molecule perturbation
Measurement: gene expression by L1000 assay

Increased expression (23):
STIMATE, STK10, GSTZ1, IKBKE, CCNF, TIAM1, MAMLD1, PHKG2, NOTCH1, SIRT3, ABCC5, PPARG, UBQLN2, DIPK1A, KIF20A, JADE2, KDM5A, CCDC85B, CYCS, STYXL1, PACSIN3, KIF3A, LOC122526780

Decreased expression (19):
HMGCS1, MAPK13, MAP4K4, TRIB3, DNM1L, PCNA, KDM3A, LOC124907782, CNDP2, TLR4, EGF, FBXL12, RNF167, ADI1, CCDC86, CCNB2, DEPP1, TNFRSF6B, NRIP1
